# AB-02-TI14_1uM

Organism: Homo sapiens
Source: Harmonizome dataset NIBR DRUG-seq U2OS MoA Box Gene Expression Profiles
Set type: drug perturbation
Association: gene-drug perturbation associations by differential expression of gene following drug perturbation
Measurement: gene expression by RNA-seq

Dose=1uM, (R)-N-[2-Chloro-4-(piperazinosulfonyl)phenyl]-2-methyl-2-hydroxy-3,3,3-trifluoropropionamide, Pyruvate Dehydrogenase Kinase (PDHK;PDK) Inhibitors targeting PDK2, PDK3, PDK4 (Novartis, 10387163)

Increased expression (10):
APRT, CCT7, THOC6, UCK2, PPDPF, PFN1, PGP, VPS28, GNG5, HMGA1

Decreased expression (3):
PEBP1, HNRNPDL, RPS20

Link: https://pubchem.ncbi.nlm.nih.gov/compound/10387163
